Organism: Homo sapiens
Source: Enrichr library LINCS L1000 Chem Pert
Set type: genes differentially expressed after treatment with a drug or compound
Resource: https://clue.io/

Up-regulated or higher (46):
- MBNL1 (muscleblind like splicing regulator 1)
- ZNF10 (zinc finger protein 10)
- ZFAND5 (zinc finger AN1-type containing 5)
- IFNGR1 (interferon gamma receptor 1)
- PODNL1 (podocan like 1)
- RGS10 (regulator of G protein signaling 10)
- MELK (maternal embryonic leucine zipper kinase)
- MTMR7 (myotubularin related protein 7)
- CILP (cartilage intermediate layer protein)
- DDX28 (DEAD-box helicase 28)
- ZWILCH (zwilch kinetochore protein)
- COPZ1 (coat protein complex I subunit zeta 1)
- PRPF18 (pre-mRNA processing factor 18)
- HAB1
- HSPH1 (heat shock protein family H (Hsp110) member 1)
- PTK2B (protein tyrosine kinase 2 beta)
- CEP104 (centrosomal protein 104)
- NPR2 (natriuretic peptide receptor 2)
- CAST (calpastatin)
- DMWD (DM1 locus, WD repeat containing)
- TBC1D1 (TBC1 domain family member 1)
- PTPRF (protein tyrosine phosphatase receptor type F)
- LHFPL6 (LHFPL tetraspan subfamily member 6)
- CD44 (CD44 molecule (IN blood group))
- BTD (biotinidase)
- ITGB2 (integrin subunit beta 2)
- DICER1 (dicer 1, ribonuclease III)
- FOXC2 (forkhead box C2)
- DUSP4 (dual specificity phosphatase 4)
- CD52 (CD52 molecule)
- ID4 (inhibitor of DNA binding 4)
- CCL17 (C-C motif chemokine ligand 17)
- PPID (peptidylprolyl isomerase D)
- PTPN13 (protein tyrosine phosphatase non-receptor type 13)
- COL2A1 (collagen type II alpha 1 chain)
- IQCH (IQ motif containing H)
- GZMK (granzyme K)
- EPHX2 (epoxide hydrolase 2)
- TGM2 (transglutaminase 2)
- PMEPA1 (prostate transmembrane protein, androgen induced 1)
- PBX1 (PBX homeobox 1)
- HSPA1L (heat shock protein family A (Hsp70) member 1 like)
- MLNR (motilin receptor)
- L1CAM (L1 cell adhesion molecule)
- IER3 (immediate early response 3)
- APBA1 (amyloid beta precursor protein binding family A member 1)

Down-regulated or lower (68):
PPAT ACAT1 CD6 GAP43 TMCO1 EEF1D DBR1 SKIC2 ABHD4 C1GALT1 SPAG7 TMEM97 ANK1 FILIP1L CARMIL1 CD4 PGGHG CGREF1 SMNDC1 DENR HCG4 ABCG1 HESX1 ABLIM1 GFPT1
EBP AURKB CISD1 AASDHPPT CMKLR1 CNOT4 DSP POP4 CHD3 DBP STAT5B TSPAN3 ELK4 SYNE2 CD180 ALDOC CENPM PGRMC1 LBR MAP4K4 DHX9 COPB2 FAM114A2 CLPP EPHA3
ARHGEF12 DACT1 FOXN1 HARS1 ALDH6A1 GPER1 CD3G PLPP1 ARID5B FBRS ASPA FGF21 FGF18 SATB1 COIL JMJD6 HAND2 BTG3

Set: CPC013 MCF7 24H-BRD-K83336168-10.0
